Organism: Mus musculus
Source: Enrichr library RNAseq Automatic GEO Signatures Mouse
Set type: genes differentially expressed between conditions of a GEO RNA-seq study

Up-regulated or higher (250):
Rab11b-ps2, St3gal5, Grem1, Klhl24, Cacng7, Hmox1, Stambpl1, Igf2bp2, Sox4, Adam23, Cd300ld, Gpr153, Errfi1, Slc38a1, Pdia4, Slc39a14, Il18rap, Plxna1, Gpr35, Ddx3y, Mpeg1, Eif4a-ps4, Tsc22d2, Il1rl1, Uty,
Zfhx3, Gm15725, Nxn, Marco, Fgf2, Rnf24, Dkk2, Ptk2b, Gpnmb, Gm45234, Tcfl5, Prrx1, Gm15429, Tbc1d16, Mmp23, Ctla2a, Hk3, Tbc1d2, Tnfrsf1b, Entpd4, Sgms2, Serinc2, C1qb, Gm5537, Met,
Nedd9, Gm2223, Bmal1, Tlr13, Lrp2, Pla2g7, Itgb2, Cd80, Glo1-ps, Gpx3, Slc40a1, Cdc42ep3, Fmn1, Greb1, F2r, Hspb7, Srgap3, Ccl9, Igfbp5, Gm12715, Col12a1, P4ha3, Pgam1-ps2, Ptprn, Ptprc,
Sec16a, Lynx1, Gan, Fchsd2, Tes, Bst1, Arg1, Gm12070, Gbe1, Ell2, Fhdc1, Tnfrsf9, Ampd3, Fyb2, Eif2s3y, Ctss, Crispld2, Heph, Fhip1a, Rab30, Gm4202, Adgre1, Cd68, Pla2g4a, Kcnn3,
Adamtsl1, Ggt5, Kif1a, Stxbp2, Lilrb4a, Zfpm2, Mbp, Gm28635, Laptm5, Loxl3, Stox2, Ikbkg, Ptprg, Nckap1l, Rgs12, Lamb1, Antxr1, Kdm5d, Fbxo32, Ctsd, Pygl, Exoc4, Fcgr3, Gm8181, H2-T25,
Cmah, Adam9, Coxfa4l2, Tnc, Raph1, Gclm, Mrc1, Vcam1, Six4, Gm10259, Ecm1, Masp1, Htr2a, Aplp1, Ptgis, Pi15, Clmp, Grem2, Csf2rb, Cfap43, Epha4, Nabp1, Cybb, Ank3, Clec4n,
Abcc1, Ap2m1-ps, Lgr6, St3gal1, Pcdh18, Lyz2, Irx2, Mlxip, Myof, Lpin3, Ifi27l2b, Slc38a10, Maf, Lrp1, Asap1, Vax2, Cd84, Por, Fbln1, Sdc3, Fn1, Lcp1, Cd33, Zfp36l2, Dock10,
Iqgap1, Adam8, Ly75, Pitx1, Lif, Asph, Shox2, Plek, Egln3, Gm5446, Fam174b, Gabrb1, Myo1f, Flnb, Tnfaip3, Itgam, Ar, Myh11, Dync1h1, Ccl6, Tyrobp, Cd44, Aldh1a1, Parm1, Itga11,
Pcdhgb7, Cdh2, C3, Apoe, Col6a3, Syk, Nrg1, Ptgs2, Cd36, Notch4, Vps13b, Atp6v0d2, Uggt1, Il1rn, Sema3e, Aplp2, Smpdl3a, Ces2g, Csf2rb2, Clec7a, Rgs4, Stab1, Irx1, Ankrd1, RP23-145I16.3,
Ahnak2, Hspg2, Cnot1, C1qc, Wfdc17, Nova1, Cnn1, Gm20458, Rbpj, Pcdhgb2, Dhrs9, Arl4c, Itgax, Ide, Map3k14, Mmp13, Ero1b, Msr1, Mmp12, Snrnp200, Pcsk6, Itga8, Thy1, Pkp2, Vcan

Down-regulated or lower (248):
A730049H05Rik, Abca8a, Adam33, Adamtsl5, Adgrg1, Adora2a, Adra2a, Afap1l1, Agmo, AI661453, Aldh1a3, Amd1, Aopep, Apod, Apold1, Aqp1, Arhgef25, Arl6ip4, Art3, Asns, Atf5, Bmp4, Brinp2, Bst2, C130074G19Rik,
C1galt1, C2, Cadm1, Camk2b, Ccl11, Ccnd3, Ccnl1, Cd200, Cd59a, Cdh5, Cdipt, Cdkn1c, Cfb, Ckb, Clasrp, Cldn1, Coch, Col14a1, Col15a1, Cpm, Creb3l1, Cspg4, Csprs, Cth, Ctnnal1,
Cwc22, Cwc22rt1, Cwc22rt2, Cwc22rt4, Cwc22rt5, Cwc22rt6, Cwc22rt7, Cygb, Dbndd2, Dcn, Dio3, Dpp4, Dpysl2, Dtx4, Edil3, Efhd1, Egflam, Lbp, Eif2s3x, Eln, Eno1b, Eno2, Epb41l4a, Epb41l4b, Erdr1x,
Eya2, F11r, Fam149a, Fap, Fbn2, Fgl2, Flot1, Fxyd6, Gabra3, Gabre, Gadd45g, Gbp2, Gbp3, Gfap, Gfra1, Gjb2, Gjc3, Gldc, Gm10073, Gm13394, Gm20656, Gm4353, Gm5909, GM9747, Gpc3,
Gpr37, H2-D1, H2-Q4, H2-Q6, Hdgf, Ifi27l2a, Ifi35, Ifi44, Ifit1, Ifit3, Igfbp4, Iigp1, Il34, Il6, Ildr2, Insc, Irf7, Irgm1, Irgm2, Isg15, Islr, Kank4, Kazn, Krt7, Lars2,
Ldb2, Ldhb, Limch1, Lims2, Lmo4, Lum, Mcc, Mef2c, Megf10, Meox2, Mras, Msx1, mt-Co1, mt-Co2, mt-Cytb, mt-Nd1, mt-Nd2, mt-Nd4, mt-Nd5, Mt1, Mylk, Ndufs5, Ngfr, Nnmt, Nppb,
Npr3, Npy1r, Nr2f2, Nrbp2, Ntm, Ntrk2, Nudt4, Oas2, Oasl2, Oaz2, Ogfr, Opcml, Pabpn1, Palmd, Pag1, Parp9, Pcbp2, Pcdhga8, Pcsk2, Pdgfb, Pdgfrl, Peg10, Pelo, Pex5l, Phactr1,
Phgdh, Pianp, Pkdcc, Plac9, Plp1, Plpp3, Ccn3, Pnpla3, Psat1, Psmb10, Psmb8, Psph, Ptms, Ptx3, Rap2a, Rarres1, Rasl12, Renbp, Rpl27, Rpl27-ps3, Rpl37rt, Rpl38, Rpl7a, Rps28, Rps29,
Rrm1, Rspo3, Samd1, Sbspon, Scel, Scpep1, Selenow, Slamf9, Slc1a3, Slc1a5, Slc24a3, Slc7a5, Smoc2, Smpd3, Sorbs2, Sp110, Spry1, Srpx, Stard5, Stat1, Sumo3, Syt4, Tap2, Tbx2, Tfap2b,
Tgfb3, Tgtp1, Tinagl1, Tmc6, Tmem204, Tmem254, Trib3, Trim12a, Trim30d, Tspan7, Tssc4, Ttyh1, U2af1, Ube2l6, Usp18, Vit, Vstm2b, Vstm4, Wnt4, Xaf1, Xirp1, Zdhhc16, Zic1

Gene set: Remodellers Brg1 Bptf Braf-Driven GSE129620 4
Study: GSE129620
